Silenced gene: ANKIB1
Species: Homo sapiens
Database: CM4AI KOLF21J CRISPRi Gene Perturbation Atlas, Harmonizome

Up-regulated genes (277):
RSPH1, TSPAN19, LRRC66, OR6A2, LIPH, OR7C1, C11orf87, CENPN, CYBB, RNF128, KLK11, RSPO3, RRP12, CCR3, PCDHGA9, LOC124906010, AVPR1B, ALAD, PCDHA5, MAPK14, KCNE1, LRRC3C, TMEM89, LCN12, TMPRSS4,
ZNF112, CTSH, PCID2, SULT2A1, NANOS2, ATG9A, ATP13A5, LRRC34, CCR8, KCTD16, XPNPEP2, PTPN7, GAD1, RBBP8NL, ZNF888, ARL6IP4, HSP90AA1, MROH5, MMP9, ZNF691, FGF16, ALX4, CDH10, PLAC8, NUTF2,
NSG2, APLN, MXRA5, TMEM190, ALLC, NEIL1, GNRH1, PARVG, SYT17, OR52A5, TRHR, FUT1, LGALS12, RNF222, SLC5A7, GNA15, CAV2, BLOC1S2, DMRT1, MKRN2OS, CCR9, WNT7A, STAB2, LOC124903372, HIF1A,
ACOT1, DRD4, AXDND1, C1QL3, SERPINE2, GSTT4, UTS2, CSTL1, TNFSF10, GTF3C1, LRRC31, ARMH2, HNRNPD, RIOX2, BHLHE40, SHOX2, SEC62, CRLF1, MYO1G, OR52E4, KANSL1, KCNV1, NCMAP, TTC36, SCT,
STEAP4, ARPC5L, DEFB108B, G3BP2, SERPINA12, GCNT3, KLF2, GBX2, ERFL, ADRA1A, HHLA2, PPP1R27, SH3TC2, DMXL1, FBXO43, CDC50A, IL17B, TROAP, CCDC27, ANKRD24, PPARD, ST18, OTOA, KMT5B, CSF3R,
TSHZ1, FGR, STOML1, RGS12, ANXA2, NEU4, TMEM151A, SLPI, TUBA3D, CD226, ZNF492, SLC26A7, CD86, KLK12, GDF10, EPHA3, BATF, PHF21A, HSPB1, SIGLEC1, PTGR3, THPO, NSD2, IL26, SLC22A14,
GBP4, NXPH4, GALR2, IDUA, FAM86B2, FNDC9, SLC28A1, EFCAB3, PKD2L1, GPRC6A, ZNF319, TEX12, SCG3, HEXA, DNAI3, NYX, ESRRA, SLC6A2, SQOR, DMBX1, ZNF835, MICU3, C19orf84, OXER1, RNF2,
KIDINS220, ARHGAP30, TMEM235, LRG1, PCDHAC2, RAB7B, SULT1A4, KLHL1, SLC25A53, KRTAP5-2, ACTRT1, CEACAM8, FBLN7, CFAP100, COLGALT1, RERGL, MANSC1, TNFSF9, WT1, GNG8, STAB1, OTOP2, CCL27, CD160, KCNK13,
TMEM225B, ZNF451, ATP5F1A, ANKRD33, STK17B, GEMIN8, TLE6, ACTR3C, CATSPERZ, CCDC198, ATP5MGL, FOXS1, COX7A2, PIWIL4, C3AR1, TYMS, SAG, MICOS10, COLEC10, CDRT4, LRIT2, CFAP73, PDZD9, BASP1, APOBEC3G,
TUBA4B, DND1, IGFALS, GGN, SLC39A5, TMEM276-ZFTRAF1, APOL6, GPAT2, MLEC, CD74, MUC19, CLDN14, ARHGAP20, RDH8, ARMCX5-GPRASP2, C4BPA, TOM1L2, AGBL4, ERVW-1, KISS1, EBF3, SNN, TACR2, PATE1, SCUBE2,
TBATA, VEGFD, SLC4A7, PDZRN4, MAP2K6, SCAF8, EXOC3L1, C2CD4C, SOX18, IRX3, PAX8, DCAF12L1, GPX1, RIIAD1, CLDN34, CITED1, ZDHHC5, MGAM, HECA, TRIM39, H2BC8, NEDD1, ANKRD2, DYNLL1, METTL14,
SRL, KCNRG
